Organism: Homo sapiens
Source: Enrichr library RNAseq Automatic GEO Signatures Human
Set type: genes differentially expressed between conditions of a GEO RNA-seq study

Up-regulated or higher (250):
AASS AC016739.2 ACSL3 ACTR2 ACVR2B ADSS2 AFG3L2 AGO1 ALKBH5 ANKRD12 AP000275.65 AP1S2 ARID4B ATRX AZIN1 BASP1 BCAT1 BMS1 BOD1L1 CALU CANX CBX3 CBX5 CCDC43 CCDC47
CCND2 CCNT1 CD2AP CD9 CDC37L1 CEBPZ CHD1 CHML CHORDC1 CLTC CMAS CPSF2 CRIPTO CSDE1 CSNK2A1 CTTN CYP51A1 DCP2 DCUN1D5 DDX17 DDX3X DDX3Y DDX5 DDX6 DENR
DHX36 DLD DLGAP5 DNAJA2 DNAJB11 DYNC1LI2 EAF1 EIF3CL EIF4E EIF5 ELOVL5 ENAH ESF1 ETS1 EXOC5 F11R FBXO11 FNBP1L FUBP3 G3BP1 G3BP2 GDI2 GFPT1 GNL3 GOLGA4
GRSF1 HAPSTR1 HELLS HMGB1 HMGB2 HMGB3 HMGCS1 HMGN1 HNRNPA3P6 HNRNPDL HNRNPH1 HNRNPM HNRNPR HSPA14 HSPA4 HSPA5 HSPA9 HSPD1 HTATSF1 IGF1R ITGA6 ITGB1 KIF21A KPNA4 KRAS
KTN1 LAPTM4B LIN28A LIN7C LMNB1 LRP6 LSM14A LUC7L2 MAK16 MATR3 MDM2 METAP2 MIOS MLEC MOB1B MRFAP1 MRPL19 MSH6 MT-ATP8 MT-ND5 MT-ND6 MT1X MTAP MTR MYEF2
NAP1L1 NAP1L1P1 NAP1L4 NCBP2 NDUFAF8 NDUFS1 NET1 NKAPD1 NUCKS1 NUDT3 NUDT4 OGA PABPC1 PABPC4 PCBP2 PDCD4 PDCL PDHA1 PDHB PDIA4 PHF14 PHIP PNRC2 POLR2A PPID
PPIG PPM1B PPP1CB PPP4R3A PRKAR1A PRPF38B PRR14L PRRC2C PSMA2 PSMD12 PSMD14 PTGES3 PTPN11 PUM3 RAB12 RANBP2 RAP1B RASSF3 RCC1L RCN1 RCN2 REST RIMKLB RMND5A ROCK1
RP11-977G19.10 RPL7L1 RSF1 SBNO1 SCO1 SEC11A SEC61G SEC63 SEH1L SENP2 SEPTIN2 SERBP1 SERINC3 SFPQ SKIL SLC16A1 SLC2A3 SLC38A2 SLC39A10 SLTM SMARCA1 SMARCA5 SMARCC1 SMC3 SMC4
SMS SNRPF SOD2 SOX11 SPCS3 SPTBN1 SRP54 SRP9 SRRM1 SRSF1 SRSF10 SRSF5 SRSF9 SS18 SSB SUB1 SUGT1 SUPT16H TARDBP TARS1 TFAM TJP1 TM9SF3 TMEFF1 TMEM167A
TMPO TMX1 TNIK TOP1 TOP2B TRA2A TRA2B TRIM71 TSN TXNRD1 UBE2K UBE3A UGDH UGP2 USP22 VCP VMA21 XPOT YES1 YME1L1 ZNF106 ZNF217 ZNF462 ZNF483 ZNF850

Down-regulated or lower (250):
ACOT7, AIF1L, AKR1B1, ALDOA, ALPL, ANXA11, APEH, APRT, ARL2, ATF4, ATP5F1D, ATP5F1E, ATP5MC1, ATP5MC2, ATP5MC3, ATP5ME, ATP5MF, BAG6, BAX, BCKDK, BCL2L12, BRAT1, BSG, BTBD2, C19orf53,
CAPNS1, CARHSP1, CD74, CDC20, CDT1, CERS4, CFL1, CHCHD2, CIAO2B, CKS2, CLN8, COMMD4, COX5A, COX6A1, COX6B1, COX7B, COX7C, COXFA4, CRABP1, CS, CSNK2B, CTSC, CTSD, CYBA, DBNDD1,
DDAH2, E2F4, EIF1, EIF3K, EIF3L, EIF4EBP1, EIF5AL1, ELOB, ELOC, EMC10, ERBB2, FADS2, FAM234A, FAU, FBL, FBLIM1, FKBP10, FTH1, FTL, FXYD5, GANAB, GCSHP5, GET3, GNAI2, GNB2,
GPAA1, GPS1, GRINA, GRN, GSTP1, HCFC1R1, HINT1, HSPB1, HYAL2, IFITM3, IGFBP2, ISYNA1, ITPK1, JMJD8, KRT18, KRTCAP2, LIMD2, LSM7, MAF1, MAGED1, MARVELD1, MBOAT7, MDH2, MFGE8, MIF,
MRPS24, MYL9, NBEAL1, NDUFA11, NDUFA13, NDUFA2, NDUFB4, NDUFB7, NECTIN2, NME2, NME4, NOP10, NUTF2, OAZ1, OXA1L, PCOLCE, PEBP1, PFDN1, PGAM1, PGAP6, PHC1P1, PHPT1, PLCG1, PLOD1, PLTP,
POLD2, POLR2L, PPDPF, PPIA, PPP2R1A, PRRC2A, PSMB3, PSMB4, PSMB6, PTBP1, PTOV1, PTPA, PTTG1, PXN, QARS, QPRT, RACK1, RALY, RBIS, REPIN1, RHOT2, RP11-641D5.1, RPL10, RPL12, RPL13,
RPL13A, RPL14, RPL15, RPL17, RPL18, RPL18A, RPL21, RPL23A, RPL23AP42, RPL24, RPL27, RPL27A, RPL28, RPL29, RPL3, RPL30, RPL31, RPL32, RPL34, RPL36, RPL37, RPL37A, RPL38, RPL39, RPL41,
RPL7A, RPL8, RPL9P8, RPLP0, RPLP1, RPS10, RPS11, RPS13, RPS14, RPS15A, RPS16, RPS17, RPS18, RPS19, RPS2, RPS24, RPS25, RPS27, RPS29, RPS2P5, RPS5, RPS6, RPS7, S100A11, SCAP,
SDHB, SELENON, SELENOW, SERF2, SERPINH1, SFRP2, SH3BGRL3, SH3BP1, SHC1, SHISA5, SLC25A39, SLC25A6, SLC75A1, SLC7A3, SMARCB1, SMARCD1, SNRPA, SNRPD2, SNRPN, SREBF2, SRM, SSR2, SSR4, STMN1, TAGLN2,
TEAD2, TIMM17B, TIMP1, TKT, TLE5, TMBIM6, TMED9, TMEM147, TMEM256, TMEM256-PLSCR3, TMSB10, TNFRSF12A, TPGS2, TPTEP1, TRAF7, TUBB, UBA1, UBA52, UBE2S, UBL7, UQCR10, WBP1, WFDC2, YIF1B, ZYX

Gene set: Cost-Effective Protocol Large-Scale Studies GSE89872 1
Study: GSE89872
